Organism: Homo sapiens
Source: Enrichr library LINCS L1000 Chem Pert
Set type: genes differentially expressed after treatment with a drug or compound
Resource: https://clue.io/

Up-regulated or higher (74):
AURKA, KLHL22, MMP1, LOC100499177, C5, SMG7-AS1, NREP, PTMA, HAX1, DCLK1, HEMK1, ERG, ABR, KLK13, AFF1, PHKG2, MELK, HCG4B, IL16, AMT, ASPH, RGS9, BEX4, CYLD, DICER1,
MIS18A, TGM3, AKAP8L, PKLR, RITA1, PTGES, AKAP9, OTOF, OGG1, PHGDH, ZNF132, BSPRY, HBB, TEX41, KLHL26, ANKRD12, EDA, PLPBP, ALDOB, JMJD7, CRY2, POLD4, LONRF3, LOX, MARS1,
EML3, ASB4, PPP1R14B, DVL1, HSP90B1, NOP14-AS1, NR3C1, CCL25, CENPC, CLOCK, DDX31, HSPH1, IGHM, APEH, CEP170, ZNF586, EP300, ERLIN1, PDIA5, AMZ2, MPC2, PTK2B, DPF2, CCT8

Down-regulated or lower (61):
DPT, CTSD, YRDC, CD47, DTNB, C2CD2, BLVRA, BLCAP, STAT5B, AQP1, LCOR, ARID5B, ASMT, CASC3, NR1H2, BET1, DOT1L, DAXX, CHRD, CLINT1, BFSP1, EGFR, JADE2, GNAS, FASTKD5,
SUV39H1, DAG1, OXCT1, KLHL23, BOP1, ASB1, LINC01565, GPRASP3, ATP9A, CARTPT, FGFR1, BAD, HLA-DMA, ZNF83, ELK1, MYL9, NRIP1, GMFB, AMN, ITCH, ZNF821, CNOT4, ID4, LSR, CDC5L,
CNIH1, KDELR2, SPAG7, PFKL, CLDN11, CSGALNACT2, GDPD5, ATP2A3, ADAM28, PIK3R4, ATP2B1

Set: CPC006 SKMEL1 6H-manumycin a-9.08
